Set: CD9
Species: Homo sapiens
Database: Harmonizome dataset LINCS L1000 CMAP CRISPR Knockout Consensus Signatures
Description: CD9 molecule. This gene encodes a member of the transmembrane 4 superfamily, also known as the tetraspanin family. Tetraspanins are cell surface glycoproteins with four transmembrane domains that form multimeric complexes with other cell surface proteins. The encoded protein functions in many cellular processes including differentiation, adhesion, and signal transduction, and expression of this gene plays a critical role in the suppression of cancer cell motility and metastasis. [provided by RefSeq, Jan 2011] (NCBI Entrez Gene Database, 928)
Link: https://ncbi.nlm.nih.gov/gene/928
Set type: gene perturbation
Association: gene-gene associations by differential expression of gene A following perturbation of gene B
Measurement: gene expression by L1000 assay

Increased expression (250):
JCHAIN, BTG3, GJA1, CA2, BMP4, COG7, TSPAN7, CXCL10, S100A9, CLCA4, LTF, POSTN, XCL1, H1-2, CAMK2N1, ARMCX1, RGCC, HIC2, STEAP1, TCEAL9, CST7, LPAR6, HERPUD1, GRB7, ZG16,
FABP5, CHN1, MAPK1, SH3BGRL, MARCKS, CD40, COL4A5, MMP8, LCP1, MUC4, RALB, DHRS9, ADAMDEC1, CLCA1, MMP12, PLA2G4A, PLCB1, CD74, CDH1, HSD11B2, CD9, DLK1, MS4A12, CALML3, ANXA1,
TMEM158, CXCL11, UBE2L6, CPA3, CNN3, HBD, PRAME, BCL2A1, HPGD, PTPRO, ATP6V1D, ADAM10, GPNMB, AMH, SPTSSA, TUBB2A, DERL1, RRM2, SRGN, C1orf54, SNX13, CCL5, YWHAH, APOBEC3G, KRT20,
ZNF395, CA4, KRT5, KRT15, ATP10D, PCK1, HS2ST1, ORC1, GGH, MGAT4A, SLC38A6, PRG2, PRTN3, DYSF, MRPL13, A2M, UCHL1, CEMIP, PDP1, LY96, CEACAM7, SLC16A1, IVNS1ABP, SLC26A3, ARNT2,
ACAT2, IDH2, RTN2, MRPL40, CPOX, CETN2, CLDN8, GYPC, EAF2, CD177, MEIS2, SLC2A5, NGRN, S100A8, USP18, ENTPD1, TACSTD2, SAR1B, PTPN22, CAPG, RTP4, UFD1, CHN2, DNAJB9, PI4KA,
IFITM1, HSPA13, JOSD1, PCP4, MSMB, GLA, TSPAN6, CTNND1, PLAU, TDO2, SEPTIN10, CEACAM1, NFATC3, ARPP19, SLC14A1, COCH, TCTA, OLFM4, HLA-DQA1, CDK14, CLDND1, SNTB1, DEFA4, IPO13, SLC26A2,
RPL10, MMP11, AP3S1, ATP6V1E1, VEGFA, PIP, COMMD10, VCAM1, KRT19, SH3GLB1, TXNDC9, NOP10, PSMD10, TBC1D31, ATG5, HSPA4, GREM1, NDUFA6, ATP6V1C1, WT1, ADM, CD48, RPS5, SIRT3, PYCARD,
IFNAR1, TFEC, ITM2C, NKG7, PLEKHM1, NR4A2, SMYD2, DYNC1I1, HTRA1, FGF9, APIP, SUMO3, CSF2RB, EXTL2, CDKN2C, SOCS1, MTX2, GUCA2A, ATP8B4, ISG15, BLVRB, GPR65, CEACAM8, RCBTB2, TMEM14B,
SNAI2, DUSP2, TTC3, NXPE4, BID, TARP, EVI2A, MYBPC1, PLA2G7, ITGA6, IFI44, GZMH, LSP1, PAXBP1, PLPP3, ACOT13, IFNGR1, CD8A, BUB1B, H2AC6, FPR3, PTRH2, IL1R2, APOBEC3B, MMP13,
PLVAP, BEX4, PIK3CA, MERTK, PTGER3, SIRPA, GCLC, AOC1, CNPY3, SDHAF3, PTH2R, CCNB1IP1, FKBP1A, RBX1, HOXD1, GCG, ADRA2A, RPRD1A, H2BC5, MPHOSPH8, SHROOM2, ANXA2P2, LOXL2, SDC1, CD59

Decreased expression (249):
SSBP2, HOXC6, AGR2, CST3, HSPB8, C7, CLU, FBLN5, PCDH9, PTGIS, NFIB, C1R, G0S2, PDIA3, EEF1A2, CDC20, COL14A1, HMGCS1, TFF1, CSK, TIMP4, PTP4A2, ADIRF, RNPS1, CDH2,
S100P, ERP29, NOTCH2, STAT3, PLAAT3, GLDC, YTHDF1, TFPI, OPHN1, LMCD1, PLK1, ITPR3, PTGES, TIMM17B, CGA, DCLK1, FIS1, UBE2S, SERPINA3, IMPA2, MYH11, DDR2, GNG11, NLGN4X, MSLN,
TGFBI, PDGFRA, GATM, KCNJ16, AOX1, MGP, ANXA5, AKAP12, PRKCZ, CYFIP2, DCN, BST2, PABPC4, IGF1R, GPX3, ANP32B, TM4SF1, TXNIP, SPP1, CARMIL1, RBPMS, AHNAK2, PTGDS, SERPINE2, SRC,
CYBA, QKI, LAMA2, FMO2, STK26, SLC16A4, TNFSF13, GSTT1, NPY1R, CCL19, LIMCH1, CTSZ, SLIT2, TBL1X, PBX1, NUCKS1, FLRT3, MAP7, CFI, SFRP1, CALCA, HOXC10, PRKCSH, ITGBL1, FUT1,
ELF1, JUND, HNRNPH1, CCL21, CD320, FHL1, HOMER1, THBS4, DACH1, ARPC1B, GATA6, ZBTB35, CRISPLD2, HNRNPA0, RBM6, ADH1B, HOPX, GAREM1, ELK3, RASIP1, GBP2, ALDH1A3, MYO6, CCNA2, SLC2A6,
ACAA1, SERPINB5, SLC19A2, INSR, GATAD2A, TSPAN13, SORD, KLK10, CACNA1D, GAL, FBP1, IRX5, CNR1, ALCAM, SNRNP70, LRRC41, COBL, NNMT, TIMP1, BLTP2, SYNE1, SEL1L3, LAMB1, LTBP2, USP7,
ZMAT3, NAV2, CCN2, FLOT2, ARHGEF6, EFEMP1, RBM34, ADAMTS1, TMT1A, METRN, COL4A3, BRD2, PLCB4, PIN1, ZCCHC24, CPS1, PTPRN2, HNRNPD, TAGLN, MAOB, CPT1A, TXLNA, TSPAN8, NRN1, DDX11,
ADCY9, PGC, NOTCH2NLA, ARPC5L, ABCA8, COLEC11, SCAF11, STOM, LAMB2, RETREG3, FKBP10, LIPG, VCP, CHRDL1, CDV3, PLLP, RYBP, SFPQ, COQ8A, LOC105375355, UBA1, TNNC1, GADD45B, TAGLN2, OGN,
CRK, PFKFB3, HNRNPM, RAB5A, FOXO3, HSP90AA1, SCD5, AMIGO2, BRCA1, PDZD2, MOCOS, CRYAB, EIF5A, CUX1, RET, OLFM1, PROCR, CDC42SE1, SYNC, GBA1LP, CAVIN1, TRIM16, IMPDH1, MYO5C, RPS6KA2,
SVEP1, PEG3, CDIPT, AEBP1, MSRB2, ARID4A, LHFPL6, SPRR2B, CRIP1, GAS1, NEBL, TAF15, ATP9A, TMEM47, RUSC1, UGCG, SRSF5, PMP22, BUD23, EEF1D, GPSM2, RNF167, DDB2, TM9SF3
